Organism: Homo sapiens
Source: Enrichr library LINCS L1000 Chem Pert
Set type: genes differentially expressed after treatment with a drug or compound
Resource: https://clue.io/

Up-regulated or higher (85):
AHCYL2 AKAP13 ALDOB ALOX5AP ANO10 APOE AQP1 ARHGAP19 ARHGAP33 ARHGAP35 ART3 ATAD2 ATOSB ATP6V0A2 AURKA B9D2 BZW1 C11orf71 C1orf116 CA4 CALU CCKBR CCND2 CENPN CNOT3
COPZ2 COX7C CSF2RA DAP DICER1 DPT DYRK2 EI24 EN1 ERVMER34-1 FAM174C FAM53B FGF5 FLT1 GAPDH GZMH HNRNPA3 ITCH JMJD7 JUN KAZALD1 KCNA10 KCNMA1 KIF5C LDAH
LILRB3 MAP2K2 MATCAP2 MEIS3P1 MTMR7 NBR1 NCR3 NOX4 NR0B1 NR0B2 NRXN2 ODR4 P4HA2 PNP PPFIBP2 PPIA PPP1CA PRCP PRPF18 PSG3 RAD50 RETREG2 RGS10 RTN3 SHTN1
SLC27A3 SZRD1 TAF1A TANC2 TCF12 TCF20 TCP10L3 UBE2C UTP14A ZNF329

Down-regulated or lower (41):
APOOL, ATXN7L1, ARHGAP28, GATA3, HBB, CRB1, AKR1C1, RUVBL1, GGA1, RBM6, DAXX, CDH4, COPB2, TFDP1, TOP2A, ARHGDIA, CHN2, HRC, RAP1GAP, ARHGAP33, CDC14A, ASF1A, CALR, SEC22B, RPA3,
PSMD9, DSN1, GAPDH, PHKG2, ARTN, CRYZ, PCM1, GTF2H5, TSPAN6, DHRS12, CETN2, B3GALT1, EIF4EBP1, APBB2, MKNK1, COL19A1

Gene list: CPC009 HA1E 6H-BRD-A11087911-10.0
